demecarium bromide-5795
Homo sapiens, Enrichr library Old CMAP

Set type: genes differentially expressed after treatment with a drug or compound
Resource: http://www.broadinstitute.org/cmap/

Up-regulated or higher (100):
HDAC11, CHRNA6, GPNMB, IFT27, CCR4, XAF1, ID2B, SEMA3F, CPNE7, ZNF639, LRRFIP1, TACR1, TNFRSF17, SLC12A4, PCDH11Y, DMC1, BLTP1, DYNC1LI2, KRT2, TASL, GRK3, SPACA9, NIPAL2, CALB2, CHAT,
LTBP4, UTP14A, IGF1, NEU3, DUSP2, PHF24, SNAPC5, TBX2, ACSS3, ITGA8, PSD4, TEX41, CDY1, ATN1, THRA, TSKS, CCL22, PODNL1, TNFSF10, CHRNA2, MAPRE3, SLIT1, CD40, NR5A2, DPY19L1,
CACFD1, TCP11L1, PPIL2, RHAG, LINC01711, VSNL1, STXBP5L, DACH1, KCNE4, RPL35A, SLC25A21, BLK, LAG3, SSTR4, POU2F3, VWA5A, PGAP3, NECAB2, PATZ1, TAPBP, C3AR1, CCL13, AKR1C4, KCNAB1, KCNG1,
SOCS3, MRPS18C, ZMYND8, DGCR5, SNCA, PTPN21, PTPN7, ZNF236, PAIP2B, CHI3L2, PRB3, NXF2, CDH6, LOC729991, ELSPBP1, SLC7A8, ANO2, CGA, HLA-DRB1, WTAP, KLRC4, GK, GATA4, MLLT10, SLC39A9

Down-regulated or lower (100):
ANKFY1 ANKRD2 ARID3A ART1 ASPSCR1 ASTE1 ATP8B1 B4GALNT1 BAK1 BEND5 CAMTA2 CCDC186 CD53 CD82 CEMIP CES3 CFAP45 CIAO3 CINP CISH CLEC16A CLEC2B CLN6 CLUHP3 COBL
CRYZL1 CXCL3 DNAJA4 DRC4 DRC9 ECM1 EDC4 EMSY EPN3 ERN2 EYA4 FAAP100 FAAP24 FBXL7 FBXW7 FKBP10 FMOD GIT1 GLS2 GPATCH3 H3C3 H4C3 HDAC7 HIRA HLX
HMOX1 HOXC8 IFNA14 IL11RA KCTD7 LMNB2 LOC100288941 LOC257152 MATN3 METTL25B MYO1F NAA80 NECAB3 NPIPB3 NTSR1 PAQR6 PDE8B PDPR PEX26 PODXL2 POM121 PPP2R3B PRKX PRR4 SAP30L-AS1
SCD5 SLC39A1 SMG1 SNTG1 STAG3L4 TEDC2 TLR2 TNFRSF14 TNFSF9 TNKS2 TUBB4A TUT1 USP19 VASH1 WDR33 YPEL1 ZBTB48 ZBTB6 ZKSCAN3 ZNF175 ZNF205 ZNF358 ZNF41 ZNF552 ZNF702P
